CPC018 MCF7 24H-rottlerin-10.0
Homo sapiens, Enrichr library LINCS L1000 Chem Pert

Set type: genes differentially expressed after treatment with a drug or compound
Resource: https://clue.io/

Up-regulated or higher (37):
ADCY2, ADH5, AMACR, ANXA7, APEH, ARHGEF7, ASRGL1, BHLHE40, C2CD5, C2orf68, CACYBP, CCL18, CCL25, CDC14B, CDHR1, CLU, COPZ2, CYP2W1, DHTKD1, DHX38, EDA, ENPP1, GAPDH, GRM4, GYS1,
HFE, IGFBP1, MAIP1, MIA2, NAXD, PROS1, PTK2B, RPAP1, SNCA, STK10, SYNGR3, USP14

Down-regulated or lower (5):
- CHRNA5 (cholinergic receptor nicotinic alpha 5 subunit)
- HTATSF1 (HIV-1 Tat specific factor 1)
- NET1 (neuroepithelial cell transforming 1)
- PKIG (cAMP-dependent protein kinase inhibitor gamma)
- PRPF18 (pre-mRNA processing factor 18)
